Organism: Homo sapiens
Source: Enrichr library LINCS L1000 Chem Pert
Set type: genes differentially expressed after treatment with a drug or compound
Resource: https://clue.io/

Up-regulated or higher (85):
BCL7A, GATA3, HSPH1, AOAH, DKFZP547G183, ATP6V0C, ZYX, ARID3B, EHD1, ZNF783, ARMH3, GLP2R, BTBD7, ARHGAP15, CALM1, ADGRB1, DRAM1, DDX19A, ZZEF1, PCK2, CEP83, APBB2, NMT1, EIF1AX, BLOC1S1,
OXSM, ZNHIT6, CENPM, IKBKE, HSPA1A, GYS1, ARL3, MAN2B1, CXCR3, BLNK, RBM48, ARHGAP25, ARTN, ASMT, H4C4, AMZ2, ZSCAN16, HESX1, PLSCR1, CLDN18, CCDC81, DENR, ADAMTS2, KDELR2, BCAT1,
ERG, AURKA, ELK4, BIN1, SLC25A46, ZNHIT2, CDV3, KDSR, CHEK2, ZSCAN12, HLA-DRA, RC3H2, HNRNPH2, IGHM, HLA-DMA, IPO13, ECEL1, GNA11, GPC4, ASAP1, B4GALT3, DIAPH1, CHD3, TSPOAP1, BZW1,
ASPN, BAHD1, CDK10, BUB1, SSBP2, SBSPON, B3GALT1, CD55, ZNF862, HS2ST1

Down-regulated or lower (116):
- ADCK2 (aarF domain containing kinase 2)
- ADCY3 (adenylate cyclase 3)
- ADK (adenosine kinase)
- ANO3 (anoctamin 3)
- AQP1 (aquaporin 1 (Colton blood group))
- ARID4B (AT-rich interaction domain 4B)
- ARL2BP (ARF like GTPase 2 binding protein)
- B9D2 (B9 domain containing 2)
- BCAR3 (BCAR3 adaptor protein, NSP family member)
- BEX4 (brain expressed X-linked 4)
- BIRC5 (baculoviral IAP repeat containing 5)
- BNIP3 (BCL2 interacting protein 3)
- CALU (calumenin)
- CD44 (CD44 molecule (IN blood group))
- CRCT1 (cysteine rich C-terminal 1)
- CRK (CRK proto-oncogene, adaptor protein)
- CTTN (cortactin)
- CUL5 (cullin 5)
- CUL9 (cullin 9)
- CXCL2 (C-X-C motif chemokine ligand 2)
- CXCR5 (C-X-C motif chemokine receptor 5)
- CYP51A1 (cytochrome P450 family 51 subfamily A member 1)
- DTNA (dystrobrevin alpha)
- DTX2 (deltex E3 ubiquitin ligase 2)
- EDA2R (ectodysplasin A2 receptor)
- ELAC2 (elaC ribonuclease Z 2)
- EYA2 (EYA transcriptional coactivator and phosphatase 2)
- FZD9 (frizzled class receptor 9)
- GAPDH (glyceraldehyde-3-phosphate dehydrogenase)
- GMFB (glia maturation factor beta)
- GPC1 (glypican 1)
- HAVCR1 (hepatitis A virus cellular receptor 1)
- HSPA1L (heat shock protein family A (Hsp70) member 1 like)
- HTR3A (5-hydroxytryptamine receptor 3A)
- HTR5A (5-hydroxytryptamine receptor 5A)
- HUNK (hormonally up-regulated Neu-associated kinase)
- HUS1 (HUS1 checkpoint clamp component)
- IBTK (inhibitor of Bruton tyrosine kinase)
- ID3 (inhibitor of DNA binding 3)
- ID4 (inhibitor of DNA binding 4)
- IDH3B (isocitrate dehydrogenase (NAD(+)) 3 non-catalytic subunit beta)
- IER3IP1 (immediate early response 3 interacting protein 1)
- IGF1R (insulin like growth factor 1 receptor)
- IGFBP1 (insulin like growth factor binding protein 1)
- IL12A (interleukin 12A)
- IL16 (interleukin 16)
- IL22RA1 (interleukin 22 receptor subunit alpha 1)
- IMPDH1 (inosine monophosphate dehydrogenase 1)
- INTS9 (integrator complex subunit 9)
- ITGB5 (integrin subunit beta 5)
- ITIH4 (inter-alpha-trypsin inhibitor heavy chain 4)
- ITPR1 (inositol 1,4,5-trisphosphate receptor type 1)
- ITSN1 (intersectin 1)
- KDM4A (lysine demethylase 4A)
- KIF5C (kinesin family member 5C)
- KLHL26 (kelch like family member 26)
- L1CAM (L1 cell adhesion molecule)
- LAMB4 (laminin subunit beta 4)
- LMX1B (LIM homeobox transcription factor 1 beta)
- LOX (lysyl oxidase)
- LPCAT4 (lysophosphatidylcholine acyltransferase 4)
- MLNR (motilin receptor)
- NEMP1 (nuclear envelope integral membrane protein 1)
- NOX4 (NADPH oxidase 4)
- NPAS1 (neuronal PAS domain protein 1)
- NPEPL1 (aminopeptidase like 1)
- NPR2 (natriuretic peptide receptor 2)
- NQO2 (N-ribosyldihydronicotinamide:quinone dehydrogenase 2)
- NR0B1 (nuclear receptor subfamily 0 group B member 1)
- NR0B2 (nuclear receptor subfamily 0 group B member 2)
- NR2E3 (nuclear receptor subfamily 2 group E member 3)
- NR4A3 (nuclear receptor subfamily 4 group A member 3)
- NRP1 (neuropilin 1)
- NSUN6 (NOP2/Sun RNA methyltransferase 6)
- NTRK2 (neurotrophic receptor tyrosine kinase 2)
- OPRM1 (opioid receptor mu 1)
- OR2B2 (olfactory receptor family 2 subfamily B member 2)
- PKLR (pyruvate kinase L/R)
- PLSCR2 (phospholipid scramblase 2)
- PLXDC1 (plexin domain containing 1)
- PLXNA1 (plexin A1)
- PPFIBP2 (PPFIB scaffold protein 2)
- PPIA (peptidylprolyl isomerase A)
- PPIE (peptidylprolyl isomerase E)
- PPP1R14B (protein phosphatase 1 regulatory inhibitor subunit 14B)
- PRDM5 (PR/SET domain 5)
- PRNP (prion protein (Kanno blood group))
- PTMA (prothymosin alpha)
- PVALB (parvalbumin)
- RGS5 (regulator of G protein signaling 5)
- RIMS2 (regulating synaptic membrane exocytosis 2)
- RPA1 (replication protein A1)
- RPL18 (ribosomal protein L18)
- RRAGA (Ras related GTP binding A)
- RREB1 (ras responsive element binding protein 1)
- SHTN1 (shootin 1)
- SLC22A1 (solute carrier family 22 member 1)
- SLC26A1 (solute carrier family 26 member 1)
- SLC29A1 (solute carrier family 29 member 1 (Augustine blood group))
- SLC3A2 (solute carrier family 3 member 2)
- SSTR3 (somatostatin receptor 3)
- SULT1E1 (sulfotransferase family 1E member 1)
- SYNRG (synergin gamma)
- TCF12 (transcription factor 12)
- TCF3 (transcription factor 3)
- TCFL5 (transcription factor like 5)
- TES (testin LIM domain protein)
- TJP1 (tight junction protein 1)
- TM4SF1 (transmembrane 4 L six family member 1)
- TMT1A (thiol methyltransferase 1A)
- USP7 (ubiquitin specific peptidase 7)
- WDR7 (WD repeat domain 7)
- WFDC8 (WAP four-disulfide core domain 8)
- WNT7A (Wnt family member 7A)
- WSB1 (WD repeat and SOCS box containing 1)
- WSB2 (WD repeat and SOCS box containing 2)

Gene list: CPC013 A549 6H-BRD-K42644990-10.0
